# CPC008 HCC515 6H-ncgc00242340-01-10.0

Organism: Homo sapiens
Source: Enrichr library LINCS L1000 Chem Pert
Set type: genes differentially expressed after treatment with a drug or compound
Resource: https://clue.io/

Up-regulated or higher (65):
- CCL25 (C-C motif chemokine ligand 25)
- AKAP8L (A-kinase anchoring protein 8 like)
- EP300 (EP300 lysine acetyltransferase)
- EML3 (EMAP like 3)
- TFDP1 (transcription factor Dp-1)
- PODNL1 (podocan like 1)
- FOXC2 (forkhead box C2)
- ANKRD36BP2 (ankyrin repeat domain 36B pseudogene 2)
- PHGDH (phosphoglycerate dehydrogenase)
- STIMATE (STIM activating enhancer)
- LHX1 (LIM homeobox 1)
- ZNF586 (zinc finger protein 586)
- HNF4A (hepatocyte nuclear factor 4 alpha)
- GPR12 (G protein-coupled receptor 12)
- MPC2 (mitochondrial pyruvate carrier 2)
- AURKA (aurora kinase A)
- HSP90B1 (heat shock protein 90 beta family member 1)
- MELK (maternal embryonic leucine zipper kinase)
- DDX4 (DEAD-box helicase 4)
- NREP (neuronal regeneration related protein)
- ITGB3 (integrin subunit beta 3)
- ATG4B (autophagy related 4B cysteine peptidase)
- RITA1 (RBPJ interacting and tubulin associated 1)
- POLE2 (DNA polymerase epsilon 2, accessory subunit)
- RHOV (ras homolog family member V)
- CENPC (centromere protein C)
- CDHR1 (cadherin related family member 1)
- CASKIN2 (CASK interacting protein 2)
- PIP4K2C (phosphatidylinositol-5-phosphate 4-kinase type 2 gamma)
- COL11A2 (collagen type XI alpha 2 chain)
- CNGB3 (cyclic nucleotide gated channel subunit beta 3)
- NUDT7 (nudix hydrolase 7)
- FAH (fumarylacetoacetate hydrolase)
- ANKRD12 (ankyrin repeat domain 12)
- EDA (ectodysplasin A)
- TMEM258 (transmembrane protein 258)
- DDX60 (DExD/H-box helicase 60)
- FABP5 (fatty acid binding protein 5)
- IGHM (immunoglobulin heavy constant mu)
- CD6 (CD6 molecule)
- HSPH1 (heat shock protein family H (Hsp110) member 1)
- AKAP9 (A-kinase anchoring protein 9)
- POLG2 (DNA polymerase gamma 2, accessory subunit)
- DICER1 (dicer 1, ribonuclease III)
- G6PC2 (glucose-6-phosphatase catalytic subunit 2)
- CUL9 (cullin 9)
- UBE3B (ubiquitin protein ligase E3B)
- CD81 (CD81 molecule)
- DVL1 (dishevelled segment polarity protein 1)
- ATP6V1E1 (ATPase H+ transporting V1 subunit E1)
- BAX (BCL2 associated X, apoptosis regulator)
- BSPRY (B-box and SPRY domain containing)
- ACO2 (aconitase 2)
- GAPDH (glyceraldehyde-3-phosphate dehydrogenase)
- POLD4 (DNA polymerase delta 4, accessory subunit)
- EOLA1 (endothelium and lymphocyte associated ASCH domain 1)
- SLC27A3 (solute carrier family 27 member 3)
- CEACAM7 (CEA cell adhesion molecule 7)
- CHAF1B (chromatin assembly factor 1 subunit B)
- ALDOB (aldolase, fructose-bisphosphate B)
- PTK2B (protein tyrosine kinase 2 beta)
- CLN3 (CLN3 lysosomal/endosomal transmembrane protein, battenin)
- SYNGR3 (synaptogyrin 3)
- ERLIN1 (ER lipid raft associated 1)
- FNBP1 (formin binding protein 1)

Down-regulated or lower (33):
- CASP10 (caspase 10)
- TANC2 (tetratricopeptide repeat, ankyrin repeat and coiled-coil containing 2)
- B4GALT1 (beta-1,4-galactosyltransferase 1)
- TALDO1 (transaldolase 1)
- NR2E3 (nuclear receptor subfamily 2 group E member 3)
- CARMIL1 (capping protein regulator and myosin 1 linker 1)
- IFNA2 (interferon alpha 2)
- CYP2A6 (cytochrome P450 family 2 subfamily A member 6)
- PPP1R17 (protein phosphatase 1 regulatory subunit 17)
- KIR3DL1 (killer cell immunoglobulin like receptor, three Ig domains and long cytoplasmic tail 1)
- APRT (adenine phosphoribosyltransferase)
- ATF4 (activating transcription factor 4)
- CMPK1 (cytidine/uridine monophosphate kinase 1)
- CTRB2 (chymotrypsinogen B2)
- FOXG1 (forkhead box G1)
- AMDHD2 (amidohydrolase domain containing 2)
- IFT74 (intraflagellar transport 74)
- F7 (coagulation factor VII)
- PIN1 (peptidylprolyl cis/trans isomerase, NIMA-interacting 1)
- CLTB (clathrin light chain B)
- NRF1 (nuclear respiratory factor 1)
- XBP1 (X-box binding protein 1)
- ZNF821 (zinc finger protein 821)
- ANAPC5 (anaphase promoting complex subunit 5)
- CDC42BPA (CDC42 binding protein kinase alpha)
- ITCH (itchy E3 ubiquitin protein ligase)
- CALU (calumenin)
- BLOC1S1 (biogenesis of lysosomal organelles complex 1 subunit 1)
- HUS1 (HUS1 checkpoint clamp component)
- ITGA2B (integrin subunit alpha 2b)
- EPB41L1 (erythrocyte membrane protein band 4.1 like 1)
- NPR2 (natriuretic peptide receptor 2)
- PVR (PVR cell adhesion molecule)
